CPC017 A549 24H-wortmannin-10.0
Homo sapiens, Enrichr library LINCS L1000 Chem Pert

Set type: genes differentially expressed after treatment with a drug or compound
Resource: https://clue.io/

Up-regulated or higher (50):
- ABCA5 (ATP binding cassette subfamily A member 5)
- ABCA6 (ATP binding cassette subfamily A member 6)
- ABI2 (abl interactor 2)
- ACTL7A (actin like 7A)
- ANK1 (ankyrin 1)
- BARX1 (BARX homeobox 1)
- CD247 (CD247 molecule)
- CLCNKB (chloride voltage-gated channel Kb)
- COMMD4 (COMM domain containing 4)
- CPNE6 (copine 6)
- DEFB1 (defensin beta 1)
- DUSP7 (dual specificity phosphatase 7)
- FAH (fumarylacetoacetate hydrolase)
- FN1 (fibronectin 1)
- FOXG1 (forkhead box G1)
- GJD2 (gap junction protein delta 2)
- HMOX1 (heme oxygenase 1)
- HNRNPA3 (heterogeneous nuclear ribonucleoprotein A3)
- HSPG2 (heparan sulfate proteoglycan 2)
- IDS (iduronate 2-sulfatase)
- IGLV6-57 (immunoglobulin lambda variable 6-57)
- ITGA1 (integrin subunit alpha 1)
- ITGA10 (integrin subunit alpha 10)
- ITGB3 (integrin subunit beta 3)
- ITM2B (integral membrane protein 2B)
- ITSN1 (intersectin 1)
- KBTBD11 (kelch repeat and BTB domain containing 11)
- KCND3 (potassium voltage-gated channel subfamily D member 3)
- KCNK15 (potassium two pore domain channel subfamily K member 15)
- KDELR2 (KDEL endoplasmic reticulum protein retention receptor 2)
- KIF18B (kinesin family member 18B)
- NPHP4 (nephrocystin 4)
- NPRL3 (NPR3 like, GATOR1 complex subunit)
- NPTN (neuroplastin)
- NRP1 (neuropilin 1)
- NRXN2 (neurexin 2)
- NUSAP1 (nucleolar and spindle associated protein 1)
- POU4F2 (POU class 4 homeobox 2)
- PPFIBP2 (PPFIB scaffold protein 2)
- PPIA (peptidylprolyl isomerase A)
- PPP6R1 (protein phosphatase 6 regulatory subunit 1)
- RAB11FIP2 (RAB11 family interacting protein 2)
- RAB27A (RAB27A, member RAS oncogene family)
- SOS2 (SOS Ras/Rho guanine nucleotide exchange factor 2)
- SYK (spleen associated tyrosine kinase)
- TADA3 (transcriptional adaptor 3)
- TAPBPL (TAP binding protein like)
- TG (thyroglobulin)
- TMEM161A (transmembrane protein 161A)
- TRAM2 (translocation associated membrane protein 2)

Down-regulated or lower (113):
AAK1 ACOT13 ACSBG1 ACTB ADGRB3 ADI1 ALOX12 ALOX12B ANKRA2 ANKRD36BP2 AP1M2 AQP1 ARF4 ARHGAP26 ARHGDIB ARHGEF40 ARIH2 ASB1 ASS1 ASXL2 ATP5MJ ATP6V1D BABAM2 BAD BAMBI
BCAP29 BCAT1 BRCA2 BSPRY BTD C2CD2 CADM4 CAPZA2 CBX8 CCL17 CD47 CD86 CDC16 CDC45 CDH18 CDKL5 CENPA CES3 CFLAR CHERP CPNE6 CYP2D6 DAXX DBN1 DCAKD
DEGS1 DNAH9 DNAI2 DNAJC1 DNASE1L1 DNTTIP2 DOCK6 DOT1L DUSP3 EBAG9 EED EIF2AK1 EIF4B ELAC2 ELF5 EXT2 FERMT2 FGF18 FHL1 GABRG2 GDF2 GFI1B GMIP GNAQ GNAS
GNPDA1 GRK3 GUCY1A2 HEBP1 HLF HLTF HNRNPH2 HNRNPH3 HROB IL13RA1 JMJD6 JUN LINC01558 LSR LST1 MRPS2 MYL9 NSD2 OXCT1 POLD4 POLE2 PRKACA PRKCD PSME2 PTPRC
PUM2 RAC2 RBM15B RNH1 RRP8 SESN1 SNCA SNHG20 STAT5B STX1A SZRD1 TIMM17B UBE3C
